Organism: Homo sapiens
Source: Harmonizome dataset NIBR DRUG-seq U2OS MoA Box Gene Expression Profiles
Set type: drug perturbation
Association: gene-drug perturbation associations by differential expression of gene following drug perturbation
Measurement: gene expression by RNA-seq

Increased expression (59):
MT2A MT1E DHRS2 DCXR TIMP1 POLR2L MYL12B LAGE3 TMSB10 SELENOM RPL12 RNASEH2C TUBB4B RPL28 LGALS1 CLPTM1L RPL27 NBEAL1 RPL27A SLC25A21 SF3B6 RPS18 MT1X APRT PRDX1
RPL34 GPX4 PHPT1 MCM4 ELOB COX6A1 RPLP1 ANAPC16 ATP5F1E NDUFS4 RPS12 NDUFA2 RPS29 UFD1 IL18 SMDT1 SDC4 RPS28 PTRHD1 RPS21 UQCRQ YBX1 UBB S100A10 CST3
BOLA2B VIM NDUFB2 RPL5 RPS24 SRP14 ANXA2 TXNDC17 SOD1

Decreased expression (76):
SUGCT, KCNN4, PDLIM1, CCL26, SERPINH1, CRYAB, TGM2, TSPO, C11orf68, TRIP6, ID1, CAV1, TGM1, NUPR1, EI24, LGALS3BP, SYTL3, EIF4EBP1, EMP3, SDC1, LSM4, TRPM2, PLAU, KLK6, TIMCC,
AP1M2, CALB2, CXCL14, ITGB5, GTF2H4, LSR, CUEDC1, KRT75, ID3, IFITM2, RBM14-RBM4, POMZP3, CNN2, WNT5B, BABAM2, CCDC88B, BAIAP2L1, ATF4, GPC1, LCTL, TSPAN4, FIBCD1, MINDY4, PYCR1, DTYMK,
IRAK1, RNF187, KRT15, RPS19BP1, ALPL, CAPNS1, FLOT1, PKN1, PLAUR, TGFB1I1, AOX1, EDN2, ZNF358, HOXC13, COL6A1, SEMA3B, PPP1R14B, MFSD2A, TMEM184A, LSM7, TADA3, PCIF1, IGFBP5, PLPP2, ATF7IP,
HAPLN1

Set: BC-34-IH52_10uM
Dose=10uM, Bromodomain inhibitor-9, bET inhibitor BD1 selective targeting BRD4 (Novartis, 118695109)
Link: https://pubchem.ncbi.nlm.nih.gov/compound/118695109
